Gene set: CTPS2
Organism: Homo sapiens
Source: Harmonizome dataset CM4AI KOLF21J CRISPRi Gene Perturbation Atlas
Set type: gene perturbation
Association: gene-gene perturbation associations by differential expression of gene A following perturbation of gene B
Measurement: gene expression by RNA-seq
CTP synthase 2. The protein encoded by this gene catalyzes the formation of CTP from UTP with the concomitant deamination of glutamine to glutamate. This protein is the rate-limiting enzyme in the synthesis of cytosine nucleotides, which play an important role in various metabolic processes and provide the precursors necessary for the synthesis of RNA and DNA. Cancer cells that exhibit increased cell proliferation also exhibit an increased activity of this encoded protein. Thus, this protein is an attractive target for selective chemotherapy. Alternative splicing results in multiple transcript variants. [provided by RefSeq, Aug 2013] (NCBI Entrez Gene Database, 56474)

Increased expression (256):
TTLL13, HTR4, CFAP65, MRTFA, SCN10A, C1QL2, HSD17B13, PNLIPRP2, TEX13B, TGM3, C11orf96, GPR78, FABP12, SPACA9, LRRN4CL, GJA9, S100B, WASH8P, FAM151A, TEX46, CD8B, GALR3, VCX, PCDH9, WT1,
NDST4, ABHD16B, PDIA2, TRIM15, PPBP, HNF4A, STKLD1, ZACN, LRRD1, SCG2, IZUMO3, KNG1, SLC46A3, CELF3, GCKR, TNFSF15, C1orf146, TNS4, RGPD4, KCNIP3, TTLL8, MEIKIN, NUDT18, SHE, FOXJ1,
SETSIP, SGPP2, RAPSN, C8orf48, CCL5, SLC22A13, RSPO1, SSTR3, CCL3L3, DIRAS2, SPINT3, FAM221B, ADGB, IL2RG, FPR2, SPMIP10, GBP4, PNLIPRP3, TRPC7, MGAT4D, HTRA4, ELOVL3, LMNTD1, TFF2, PROX2,
TREX2, TMOD4, ELFN2, SPATS1, ERLN, CIMIP7, GSTT4, DEFB131B, DUSP29, WDR97, RNF227, TMEM275, SPMIP11, IRAG2, OR52E4, SPATA20, NHLRC1, SCRT2, CXCL16, TMCO2, CYP2F1, SNX20, CLDN5, C4orf17, RHOXF2,
PRB4, NHLRC4, TFEC, MIA, LY6H, C15orf62, MS4A3, FIBP, ASIC4, MS4A13, MYOT, LSP1, C1QTNF7, ESR1, CDX2, EFCAB9, C8orf89, ASTL, ECM1, FAM177B, HLA-DQA2, WDFY4, CHIT1, NUTM2A, GH2,
APOL6, BEAN1, LAMP3, KCNV1, DMRTC1, TPPP3, TGM1, ZCCHC12, PPP1R14C, PIH1D2, C11orf97, NOX1, NLRC3, KLF9, RGS11, TBC1D10C, GLYATL3, LRRC43, MAMLD1, PSKH2, FBXO39, CYBB, RANBP3L, CIDEC, PCDHGA2,
ZPLD1, C7orf33, PRDM1, TLDC2, CLCF1, HIGD2B, EVPL, RGS4, ITIH2, HMX1, HMX3, OPTC, TM4SF19, UBE2NL, PTGS2, GBX2, DKK1, UPK1B, UBXN10, ERAP2, GFRAL, DMRT2, ANGPTL5, ANGPTL3, NKPD1,
IFITM10, PLA2G1B, NT5C1B, STOML3, CD3E, LYZ, UNG, SPATA16, ZNF491, MFNG, CA7, CCDC196, GPR171, OXCT2, HSF2BP, FPR3, PNISR, CYTIP, PTGS1, FRRS1L, IQUB, PIGK, SCAMP5, NDUFAF4, SMIM29,
KDM3B, NDUFS4, POLR1B, FAAP100, MTMR10, CHD1, MTFR2, PRDM15, BEND4, UBE2B, CPN1, SPIDR, SPDYE18, TIGD7, GPR68, PNKP, MZB1, THEM6, CEL, LDLRAD2, NACAD, MAP1LC3B2, IKZF3, RIPPLY3, HMGCLL1,
DBP, LETM2, GFOD2, BRF1, FBXL17, SLC16A12, MTCL2, IGSF21, CHMP7, CMC4, FAM169A, CNTLN, P2RX4, SPIB, BAD, ABCB6, ABCB7, CDK11B, UBALD2, ARHGEF4, TSPAN31, ANKRD36, UAP1L1, CGRRF1, GINS4,
SMARCC1, BIRC6, CAPN2, AFTPH, MAPK10, ZNF639

Decreased expression (109):
- ADPRHL1 (ADP-ribosylhydrolase like 1)
- PEBP4 (phosphatidylethanolamine binding protein 4)
- MYZAP (myocardial zonula adherens protein)
- ADAM33 (ADAM metallopeptidase domain 33)
- TNFRSF19 (TNF receptor superfamily member 19)
- C22orf23 (chromosome 22 open reading frame 23)
- ATP6V0A4 (ATPase H+ transporting V0 subunit a4)
- HYKK (hydroxylysine kinase)
- DRC3 (dynein regulatory complex subunit 3)
- RSPO2 (R-spondin 2)
- CNEP1R1 (CTD nuclear envelope phosphatase 1 regulatory subunit 1)
- CR1 (complement C3b/C4b receptor 1 (Knops blood group))
- COA3 (cytochrome c oxidase assembly factor 3)
- PTRHD1 (peptidyl-tRNA hydrolase domain containing 1)
- ZNF471 (zinc finger protein 471)
- PRAM1 (PML-RARA regulated adaptor molecule 1)
- BNC1 (basonuclin zinc finger protein 1)
- EPX (eosinophil peroxidase)
- CCDC13 (coiled-coil domain containing 13)
- C6orf52 (chromosome 6 open reading frame 52)
- TUBB1 (tubulin beta 1 class VI)
- LRG1 (leucine rich alpha-2-glycoprotein 1)
- NPSR1 (neuropeptide S receptor 1)
- VSTM2L (V-set and transmembrane domain containing 2 like)
- SLC22A6 (solute carrier family 22 member 6)
- ACTL8 (actin like 8)
- SPINT4 (serine peptidase inhibitor, Kunitz type 4)
- AMDHD1 (amidohydrolase domain containing 1)
- SHCBP1L (SHC binding and spindle associated 1 like)
- PMP22 (peripheral myelin protein 22)
- H2BC1 (H2B clustered histone 1)
- CD200R1 (CD200 receptor 1)
- CPA2 (carboxypeptidase A2)
- PNLIPRP1 (pancreatic lipase related protein 1)
- VEGFD (vascular endothelial growth factor D)
- EDN1 (endothelin 1)
- ERICH6 (glutamate rich 6)
- PCDHGB5 (protocadherin gamma subfamily B, 5)
- RAMACL (RNA guanine-7 methyltransferase activating subunit like)
- MANSC1 (MANSC domain containing 1)
- TM7SF3 (transmembrane 7 superfamily member 3)
- RAB24 (RAB24, member RAS oncogene family)
- U2AF1 (U2 small nuclear RNA auxiliary factor 1)
- NAA80 (N-alpha-acetyltransferase 80, NatH catalytic subunit)
- DUSP15 (dual specificity phosphatase 15)
- ETFA (electron transfer flavoprotein subunit alpha)
- PRRC2A (proline rich coiled-coil 2A)
- SLC6A15 (solute carrier family 6 member 15)
- ZNF486 (zinc finger protein 486)
- SLC35A1 (solute carrier family 35 member A1)
- MTCH1 (mitochondrial carrier 1)
- SGO2 (shugoshin 2)
- DYNLT1 (dynein light chain Tctex-type 1)
- MMP2 (matrix metallopeptidase 2)
- GABRD (gamma-aminobutyric acid type A receptor subunit delta)
- GLRA1 (glycine receptor alpha 1)
- PRCC (proline rich mitotic checkpoint control factor)
- ASB2 (ankyrin repeat and SOCS box containing 2)
- NTMT2 (N-terminal Xaa-Pro-Lys N-methyltransferase 2)
- BTNL9 (butyrophilin like 9)
- GSPT1 (G1 to S phase transition 1)
- MSR1 (macrophage scavenger receptor 1)
- MRO (maestro)
- HSD17B3 (hydroxysteroid 17-beta dehydrogenase 3)
- TDP1 (tyrosyl-DNA phosphodiesterase 1)
- ARLN (allregulin)
- MFSD2B (MFSD2 lysolipid transporter B, sphingolipid)
- KLK1 (kallikrein 1)
- PSMB10 (proteasome 20S subunit beta 10)
- HMBS (hydroxymethylbilane synthase)
- PCDHA6 (protocadherin alpha 6)
- EDNRB (endothelin receptor type B)
- ALPK1 (alpha kinase 1)
- CPM (carboxypeptidase M)
- CLN6 (CLN6 transmembrane ER protein)
- CTPS2 (CTP synthase 2)
- CACNB3 (calcium voltage-gated channel auxiliary subunit beta 3)
- CFAP119 (cilia and flagella associated protein 119)
- LCN2 (lipocalin 2)
- TNFRSF25 (TNF receptor superfamily member 25)
- PPP1R42 (protein phosphatase 1 regulatory subunit 42)
- CNR1 (cannabinoid receptor 1)
- IAPP (islet amyloid polypeptide)
- MRPS26 (mitochondrial ribosomal protein S26)
- TIGD1 (tigger transposable element derived 1)
- ALG3 (ALG3 alpha-1,3- mannosyltransferase)
- HSPA1B (heat shock protein family A (Hsp70) member 1B)
- APH1B (aph-1B gamma-secretase subunit)
- ZNF525 (zinc finger protein 525)
- RASSF7 (Ras association domain family member 7)
- DEMA1 (DPM1 ER membrane anchor 1)
- TUBA1A (tubulin alpha 1a)
- PTPN6 (protein tyrosine phosphatase non-receptor type 6)
- AGPAT1 (1-acylglycerol-3-phosphate O-acyltransferase 1)
- GARIN5A (golgi associated RAB2 interactor 5A)
- TMEM245 (transmembrane protein 245)
- BAP1 (BRCA1 associated deubiquitinase 1)
- ACOT13 (acyl-CoA thioesterase 13)
- FANCD2OS (FANCD2 opposite strand)
- RRP15 (ribosomal RNA processing 15 homolog)
- CA8 (carbonic anhydrase 8 (inactive))
- RACK1 (receptor for activated C kinase 1)
- RSAD1 (radical S-adenosyl methionine domain containing 1)
- CCNI (cyclin I)
- PLEKHA8 (pleckstrin homology domain containing A8)
- CYP46A1 (cytochrome P450 family 46 subfamily A member 1)
- CYP27A1 (cytochrome P450 family 27 subfamily A member 1)
- BICDL1 (BICD family like cargo adaptor 1)
- SLC9A1 (solute carrier family 9 member A1)
